Organism: Mus musculus
Source: Enrichr library Drug Perturbations from GEO
Set type: genes differentially expressed after treatment with a drug or compound
Resource: http://www.ncbi.nlm.nih.gov/geo/

Up-regulated or higher (218):
Abcc3, Acaa1b, Acaa2, Acadm, Acot1, Acox1, Acta1, Adipor2, Agxt, Ahcy, Ahsg, Akr7a5, Alb, Ang, Apcs, Apoa1, Apob, Apoc1, Apoe, Apoh, Asgr1, Atf5, Atp2a1, Atp5f1e, C3,
C8g, Ca14, Cd1d1, Cd1d2, Cdo1, Cebpa, Ces1c, Ces3a, Cfhr1, Cfhr4, Cfl1, Chchd10, Cpt2, Crat, Cpn1, Cyp2b13, Cyp2b9, Cyp2c39, Cyp2c50, Cyp2c67, Cyp2d26, Cyp2e1, Cyp3a11, Cyp3a16, Cyp4a14,
Dbi, Dct, Ech1, Eci1, Eci2, Eef1a1, Eef2, Elovl5, Ephx2, Etfa, F10, F12, F2, Fabp1, Fabp3, Fbp1, Fgb, Fgg, Fkbp2, Fmo3, G0s2, G6pc1, Gc, Rgs16, Gfer,
Gm11353, Gm11847, Gm6570, Gpd1, Gsto1, Gstt2, H2bc4, H3c14, Hal, Hba-a1, Hbb-b1, Hbb-b2, Hgfac, Hk1, Hmgcs1, Hmgcs2, Hp, Igfbp2, Itih1, Itih2, Itih3, Itih4, Itpkb, Krtap5-1, Kyat3,
Lcat, Ldha, Lipc, LOC100048884, Lonp2, Lrg1, Ltbr, Map1lc3a, Mir686, Mogs, Mpc2, Mrpl52, Mrps34, Mt1, Mt2, Mup3, Mup7, Myh1, Myl1, Ndrg2, Nop10, Nr1d1, Nr1i3, Orm2, Oxt,
Pabpc1, Pcbp2, Pctp, Pcx, Pdia4, Pdk4, Phb2, Phyh, Pigr, Plg, Plin4, Plpp3, Pltp, Rbp4, Polr2m, Pon1, Ppara, Prdx6b, Proc, Prodh2, Prp2, Psmd4, Ptma, Pzp2, Qdpr,
Qsox1, Rab5if, Rack1, Rad51b, Rdh7, Rgn, Rnf10, Rpl10, Rpl10a, Rpl13, Rpl19, Rpl21, Rpl22l1, Rpl27a, Rpl27a-ps4, Rpl28, Rpl36, Rpl41, Rpl5, Rplp1, Rps10, Rps16-ps2, Rps18-ps6, Rps2, Rps23,
Rps24, Rps26, Rps27a, Rps27rt, Rps28, Rps3a1, Rps5, Rps6, Saa2, Serpina1a, Serpina1b, Serpina1c, Serpina1e, Serpinc1, Sigmar1, Slc22a1, Mup1, Slc25a4, Slc27a2, Slc37a4, Socs2, Sod1, Stard10, Sult2a2, Sumo3,
Surf4, Tcn2, Tfr2, Tle5, Tmem205, Tnnt3, Tpt1, Tradd, Tymp, Tysnd1, Ube2l3, Uqcrc1, Vkorc1, Vnn1, Vtn, Wbp1l, Wfdc21, Zfpm1

Down-regulated or lower (382):
H2-L, Baat, Shisa5, Gclc, Sh3bgrl, Ywhaz, Atp5if1, Ndufs1, Grhpr, Hsd17b4, Cyc1, Nr1h4, Ephx1, Arl6ip1, Ndufa7, Nherf1, Papss2, Ifi27, Prdx3, Cyp1a2, Ube2g1, Snx9, Irgm2, Rnaset2a, Gsta3,
Ifitm3, Nomo1, Dnajb6, Sult1d1, Hsp90b1, Slc25a25, Trp53inp2, Nudt19, Cyp4a12b, Rac1, Apoa4, Ly6e, Iigp1, P2rx4, MARC2, Slc35d1, Aldh7a1, Serpina3c, Atl2, Entpd5, Morf4l1, Ndufa2, Ndufb5, Bcl3, Hibadh,
Abcd3, Lep, Cyp4v3, Ugt2b5, Dnaaf10, Snx3, Man2a1, Nipsnap1, Cyp8b1, Rdx, Serpina10, Cyb5a, Alas2, C4bp, Atf4, Pdcd4, Pgk1, Gabarap, Slc27a5, Rcl1, Myl12b, Igkc, Dpm1, H3f3b, Cryz,
Uqcrc2, Dscaml1, Atox1, Noct, Irf7, Selenot, Herpud1, Gstm3, Uox, Psd, Bhmt2, Bhmt, Aco2, Glmp, Fth1, Cst3, Fmo5, Hsd17b11, Slc7a2, Pcbp1, Cideb, Por, Fdx1, Aplp2, Mcfd2,
Wdr81, Nrep, Myl12a, Stmp1, Akr1c6, Cyb5r3, Serpina3n, Psma3, Pomp, Lgals1, Tuba1c, Grcc10, Cyp2d10, Nnt, Atp6v0c, Ctsl, Cyp3a25, Hspa5, Rrbp1, Gamt, Lmo7, Hgd, Mup5, Mknk2, Lgals3bp,
Sc5d, Pter, Krt8, Cox5b, Chpt1, Ubb, Cpt1a, Dap, Esd, Ndufs6, Aldob, Hsd3b6, Cstb, Rnf13, Aldh1a1, Gdf15, Zfp36l1, Tdo2, Fam120a, Ctsd, Ctsz, Hsd3b2, Plk3, Sumo1, Rpl34,
Lgals9, Itgb1, Copa, Cyp2c70, Gabarapl1, Romo1, Tpp1, Ndufa5, Dmgdh, Dhrs7, Acp5, Gaa, Mug1, Cog6, Ugdh, Ccl9, Ddt, Atp5mk, Ttr, Hadhb, Txn1, Adh7, Gsta2, Adh5, Anxa6,
Fggy, Amy1, Cox6c, F9, Gstm1, Atp5f1a, Lamp1, Itm2b, Grina, Fkbp8, Slc25a39, Hsd3b3, Hba-a2, Gm10221, Ctnnb1, Retsat, Isoc1, Fam107b, Ctsa, Sqstm1, Thrsp, Aldh3a2, Hpx, H2-Q7, Ece1,
Copb2, Ak4, Scd1, Wfdc2, Ogdh, Anxa5, Tmem97, Gstp1, Jund, Nucb1, Arfgap2, Cyp2a12, Hgs, Hagh, Eeig1, Slc25a17, Uqcrb, Lamp2, Comt, Gpi1, Sardh, Chchd3, Cyp2a5, Tpi1, Nckap1,
Mug3-ps, Ly6a, Aldh1a7, H2-Q10, Retreg1, Cfi, Suclg2, Tlcd4, Msrb1, Gpr50, Ppia, H2-T22, Serpina6, Fads1, Gck, Sar1b, Ywhag, Fkbp4, Ly6c1, Hdgf, Cat, Tmem176b, Sdhc, Ppa1, Slc38a4,
Ca5a, Slc31a1, Ghitm, Azgp1, Gbp3, Rnf181, Raet1a, Dstn, Serpind1, Cox7c, Atp5c1-ps, Inmt, Ptp4a1, Eif3j1, Polr2l, Perp, Uqcrq, Sat1, Slc25a15, Sfxn1, Pgrmc1, Cox7b, Tomm7, Mia2, H2-K2,
Adh1, Ces1d, Fah, Ghr, Pcyox1, Ndufv1, Igkv6-23, Prdx6, Hamp, H2-D1, Lypla1, Mrpl30, F5, Ptms, Retreg2, Tpmt, Gstz1, Cox6a1, Gnmt, Fh1, Enpp2, Hspe1, Slc10a1, C4a, Mfsd1,
Pah, Nat8f1, BC026585, Apoc2, Akr1a1, Hsd11b1, Tuba1b, H2-K1, Fmo1, Rundc3a, Tat, Cps1, Ahcyl1, Bcl6, Fxyd1, Ubc, Tmem176a, Sdhd, Mup4, Gm10845, LOC100504882, Scp2, Gm15772, Abcg2, Fabp2,
Prnp, Psma6, Arg1, Alas1, Ambp, Selenof, Ca3, Cyp2f2, C9, Reep6, Unc50, Hsp90aa1, Naa60, Cd59a, Smpd1, Sptssa, Rragc, Otc, Krt18, Clu, Cox7a2, Uqcr10, Id2, Cyp3a13, Pcbd1,
Phlda1, Hsd3b7, Igtp, Dnaja1, Ak2, Ngef, Id3, Abcb4, Idh1, Slc67a1, Glrx3, Bcap31, Lrrc58, Arf1, Bud31, Psmc6, Bri3, Nampt, Fpgs, Actg1, Dhrs1, Cyp2d12, Cisd1, Irf9, Upp2,
Cyp7b1, Slc25a47, Pla2g6, GM19491, Akr1c13, Selenbp1, B2m

Gene set: rosiglitazone DB00412 mouse GSE2431 sample 2808
Study: GSE2431
